Organism: Homo sapiens
Source: CM4AI KOLF21J CRISPRi Gene Perturbation Atlas, Harmonizome

Up-regulated genes (217):
RGPD4, MAFA, TEX19, POLR2M, NPTN, NAB2, LMOD2, SCART1, SNTN, TNFRSF6B, FAM91A1, FAM156A, XPNPEP2, SCRT2, SMIM39, EPO, ACY3, STOML3, ISM2, STAP1, DNAAF6, CCNF, EIF5, NPR1, DYNAP,
SLC13A3, MBD3L1, HCRTR1, IRX4, CA10, APOBEC4, GABRB2, CNR2, TLDC2, NDRG1, NUFIP2, CARNS1, CEP131, DIRAS2, GADL1, PRR15L, GABRA4, RNF148, CLCNKB, FETUB, SCG2, GYG2, MIOX, DMXL1, CHGA,
TTC9B, NHERF2, PLB1, KCNK7, NXPE4, ADGRA1, ZAR1, KISS1, CLDN5, CFB, CHTF8, OR2AT4, LY6G6D, H3C13, TFAP2A, WT1, ZNF716, PODN, NGB, RPP25, CHRFAM7A, NTRK1, RGS8, PLCD4, PAPSS1,
CIB4, CST7, SULT2A1, NEUROD2, CNTFR, ABR, ZC3H12D, PROB1, ZNF800, REP15, GSDMC, CTXN2, NHLRC4, ZC3HC1, ATP2B3, GAPDH, IL12RB1, CETP, GPAT2, DNAJC5G, VSIR, PCDHB1, F11, COX8C, OTOP2,
ACBD5, MAMLD1, ITGAM, TSHZ1, ASCL5, BDNF, GPD1, SERPINB2, KRTAP13-4, SPRTN, SLC37A4, SLC25A52, ADH1A, RC3H1, C22orf15, TAOK3, CENPVL3, ZNF467, RPL13, DLL4, TMEM208, FCER1G, MMP12, DNAI2, C10orf90,
OSBPL5, EPX, SPATC1, ENDOU, DLEC1, DEFB131B, PGM5, KIF12, HMGB3, MSX1, CYP2E1, OR1A1, KMT2A, MON1A, EVPL, ABCA13, PADI4, TMEM150A, STRBP, TMED7, C2orf66, EVPLL, ALDH8A1, IL9R, SLC35D4,
TMEM273, DAO, ALOX5AP, SERPINB7, ACKR2, SIN3A, CD70, SDR42E2, SDR16C5, COL6A5, TP53AIP1, SIAE, PRKACG, KIF5A, ATP13A5, SPACA1, SPI1, P3R3URF, OR1L8, ADH1C, H1-8, BCL2A1, PTAFR, MLNR, TCP11,
KCNK15, RRH, IZUMO1, HDGFL2, MRGPRF, DOK7, SOWAHB, C8orf74, ADRB3, NKAPL, CRYGS, GDF9, ENO4, ERCC6, SLC25A31, TMPRSS6, ACE2, TYR, FOXB2, HES3, TNXB, KLRF1, MROH2B, CRYGA, CPHXL,
ERLN, SLC30A2, ALOXE3, SMYD1, NOMO2, AKR1E2, AWAT1, LRRC74B, TEX35, TOPAZ1, LPO, TMPRSS11F, SHROOM3, DYNLT4, FSHR, HEATR4, CCER2

Silenced gene: ZNF682
